Organism: Homo sapiens
Source: CM4AI KOLF21J CRISPRi Gene Perturbation Atlas, Harmonizome

Up-regulated genes (249):
ABCC2, ABCF1, ADAP2, ADGRD2, AKR1B15, ALS2CL, ANKRD44, AOC3, APC2, AQP5, ARMH2, ASB12, ASMT, ATP2B2, AURKC, AZIN2, B9D2, BMP4, BPHL, BRK1, C1orf162, C1QL2, C2orf92, C7, CACNA1I,
CAMK2B, CATSPERT, CCDC175, CCDC28A, CCDC92, CCNA1, CDC42BPA, CDH10, CDH15, CDH9, CDKN2A, CEACAM19, CENPT, CES4A, CFAP47, CFAP53, CFAP61, CHAMP1, CHRDL2, CHRNA4, CLDN18, CLEC2L, CLEC4C, CLEC6A, CLUL1,
CLVS1, CNRIP1, COL6A3, COMMD1, COMMD2, COXFA4L2, CPXM1, CTDSP1, CXCL17, CYGB, DACT3, DAGLB, DCUN1D2, DEFB131B, DGCR2, DHRS2, DNAAF8, DNAH12, DNAJC5G, DRC1, DRC12, DUSP3, EFNA1, EHBP1L1, EIF2B3,
ELMO3, ENTPD2, EPHA10, EPHX2, EPOP, ETV3L, EYA1, EYA4, FAIM2, FAM168A, FAM187B, FCER1G, FCGBP, FCGR2A, FRAT1, FRMPD1, FSCN3, FXYD3, FYB2, GABRD, GDNF, GFAP, GJB4, GLRA1, GMNC,
GNA15, GNAT2, GPR161, GRHL3, GSTM2, GUCA1A, HBEGF, HES4, HTR1E, IAPP, ID1, IHO1, IKZF3, IMPG2, INSM1, IQCN, IRF5, ISM1, ISM2, ITGB3, ITGBL1, ITPRID1, KBTBD12, KCNH1, KCNJ3,
KCNK6, KCP, KCTD11, KIF16B, KLF1, LCAT, LINGO3, LMOD1, LOC124906892, LPIN3, LRGUK, LRP1, LRRC26, LRRC73, LRRC8E, LRRTM1, MAGEB17, MAGIX, MAGOHB, MAP7, MAPK15, MATN1, MED22, MIER3, MINAR1,
MRO, MYOM3, NAALAD2, NAT16, NBPF10, NBPF3, NCAPD3, NHLH1, NLRP7, NOVA1, NPC1L1, NPHP1, NRXN1, NUDT18, OAS3, OVGP1, P2RX7, P2RY8, PCDH17, PCDHB12, PDF, PGM1, PHOSPHO2, PIGZ, PLAT,
POM121L2, POMC, PP2D1, PPP1R3C, PPP2R5B, PRB2, PTPN21, PTPRQ, PXDC1, QPRT, RAB40A, RARB, RASAL3, RASGRP4, RBP5, RDH5, RELT, RIN1, RIN3, RNF217, RPUSD2, RSPO1, SAMD10, SDR42E1, SERF1A,
SERPINA10, SERTM1, SHC2, SHOX2, SIX2, SLA, SLC25A10, SLC25A31, SMIM22, SMYD1, SNUPN, SNX31, SP100, STK32A, STRIT1, SULT6B1, TAF9B, TAFA3, TECPR1, TEX29, TIFA, TM6SF1, TMC8, TMEM130, TMEM204,
TMEM240, TMOD1, TNFRSF19, TOP3A, TOR4A, TRAM1L1, TRIM58, TRIM68, TTLL10, TWIST1, UMPS, UPK2, VRTN, WDR5, ZC3H11C, ZFYVE19, ZNF100, ZNF230, ZNF436, ZNF45, ZNF550, ZNF583, ZNF774, ZNF860

Silenced gene: VPS37A
